Gene set: Tocainide-67 mg/kg in Corn Oil-Rat-Liver-1d
Species: Rattus norvegicus
Database: Enrichr library DrugMatrix
Set type: genes differentially expressed in rat or human cells and tissues after a compound
Resource: https://ntp.niehs.nih.gov/drugmatrix/

Up-regulated or higher (300):
Nlrp6, Rnls, Rpl35a, Upb1, Atp5pb, Ubl3, Cyp51, Tceal9, Pxmp4, Stt3b, Xirp1, Sec11a, Pfkfb1, Mpst, Spp2, Ppif, Ankrd13c, Erlin1, Fads1, Prdx4, Cebpa, Apoa2, Mrpl32, Cdh1, Avpr1a,
Micos10, Slc37a4, Cept1, Dph3, Rpp14, Snx3, Carhsp1, Apoe, Pdk2, Babam2, Mtch2, Pemt, Xylb, Hao2, Rack1, Adi1, Fcgrt, Arl8b, Rbis, Lrpprc, Psme1, Maob, Pon1, Ammecr1l, Mrpl16,
Gstm1, Gsta3, Golga7, Gc, Apoc1, Txndc15, Tram1, Retreg1, Kdelr2, Echs1, Tns1, Pop5, Lrp1, Agxt2, Sc5d, Reln, Gsta2, Ak3, Auh, Dusp7, Rnd2, Hmgn1, Ldhal1, Dnajc15, Rbm25l1, Mpc1,
Pnrc2, Tspan12, Pdia3, Osbpl9, Apoa1, Swi5, Abhd8, Psma1, Pnrc1, Atp5mf, Itih4, Uqcrc2, Nme2, Klkb1, Rps8, P4hb, Dynll2, Arf5, Fabp7, Psma6, S100a16, Psmb7, Gstp1, Rnasek, Sfr1,
Rpsa, Ftcd, RGD1564906, Ssr2, Comt, Hpn, LOC685548, Tmem256, Lsm5, Acaa2, Rpl29, Decr1, Vps29, Cd302, Rdh16, Churc1, Vegfa, Serpina10, Csrp1, Clpx, Dram2, Mrpl53, St3gal6, Dpyd, Ptgr1,
Ndufb8, Nipsnap3a, Selenow, Mrpl18, RGD1561181, Selenof, Akr1c14, Mbl1, Rps10, Gchfr, Sod1, Cmpk1, Plbd2, Myadm, Cd14, Tnfrsf9, Apcs, Il1rap, F5, Marchf6, Abcb6, Tmed2, Pdcd6ip, Insig2, Rcbtb2,
Rps6, Yipf5, Cbr4, Nipsnap1, Psph, Rps20, Nr0b2, Sec23b, Slc38a3, Cela1, Timm13, Cpq, Tmem205, RGD1563521, LOC679725, Snrpel1, Rps19, C5h1orf210, Kynu, Fkbp11, Cyp2a2, Ywhah, Pck1, S100b, Tgoln2,
Ccdc126, Pfdn5, Rpl39, SULT1C1, Dio1, Cpt1a, Slc6a13, Tmem176a, Polr2g, Cdc42, Cth, Hprt1, Rbp1, Dhtkd1, Mdh2, Dazap1, Cd63, Grpel1, Ndufb5, Nfib, Urod, Myd88, Fabp1, Eef2, Ndufa5,
Hacd2, Itpa, Bri3, Cisd1, Tusc3, Nedd8, Mal2, Hmgcs1, Uqcrh, Fth1, As3mt, Hspe1, Cdc50a, Lamtor2, Mtss1, Dusp11, Cxcl1, Wbp1l, Tarbp2, Slc40a1, Psmb10, Ccl22, Nqo1, Icam1, Cycs,
Gjb1, Timm23, Araf, Dctpp1, Gnpnat1, Nudt4, Abca8a, Col4a1, Eln, Lsr, Naxd, Chka, Pggt1b, Mgmt, Fkbp1a, Fndc3a, Snrnp25, LOC120101643, Hoga1, Abhd2, Cxxc5, Lrpap1, Pfdn1, Proc, Emc3,
Erp29, Slc10a1, Pigr, Tpt1, Idi1, Ei24, Stradb, Ivns1abp, Gsr, Pigu, Smim14, Ndufs2, Col18a1, C4bpb, Arf4, Lrp11, Gck, Acox3, Cstb, Mrpl9, Rnf128, Fmo5, Jpt2, Atp5po, Sar1b,
Exosc4, Dnaja2, Hacl1, Havcr1, Gdi2, Ethe1, Ebpl, Adprs, Tmed7, Sod2, Mpnd, Psma4, Macroh2a1, Sult1e1, Ubqln1, Sorbs2, HSD3B, Cyp2c22, A2m, Glul, Tbca, Acsm2, Slc4a4, Nr1i2

Down-regulated or lower (300):
Abat, Abcc6, Abi1, Acaa1b, Acadl, Acadm, Acadvl, Acat1, Acly, Acox1, Acp2, Acsl1, Acsl3, Acss2, Adh1c, Adhfe1, Adipor2, Adora3, Adss2, Agpat2, Ahcy, Aif1, Akap4, Akr1a1, Akr1d1,
Akr7a3, Alb, Aldh3a2, Amfr, Anapc11, Anp32a, Ap1ar, Apoa5, Asic3, Tat, Atp5f1a, Atp5f1c, Atp5mc1, Atp5mc3, Atp6ap2, Azgp1, Banf1, Bckdhb, Btf3, C13h1orf115, C18h18orf32, C3, C4bpa, C9, Ca3,
Canx, Capn15, Cavin3, Ccdc47, Cd74, Cd8b, Ces1c, CES5, Cfi, Chst10, Cisd3, Cmbl, Cops2, Cops4, Copz1, Cox5a, Cp, Cpb2, Cpn1, Creg1, Csad, Ctdsp1, Cxcl12, Cyb5a, Cyp2c6,
Cyp2e1, Cyp2f4, Cyp3a23-3a1, Cyp4f6, Dapk1, Ddc, Ddx6, Dgat2, Dlc1, Dnajc3, Dnase1l3, Uox, Dnpep, Dpagt1, Dpys, Dus1l, Dusp3, Ebp, Eef1b2, Egfr, Eif2s1, Eif3g, Emc6, Ephx1, Ephx2,
Etfb, Fahd2a, Fam120a, Fasn, Fbp1, Fbxo9, Fbxw5, Fcna, Fdft1, Fetub, Fgb, Fh, Fmo1, G0s2, G6pc1, Gbe1, Ghdc, Gk, Gldc, Glod5, Gnb1, Gnmt, Grhpr, Hadh, Hadhb,
Herpud1, Hmga2, Hnrnpk, Hp, Hrg, Hsd17b2, Hspa5, Hspa8, Ibsp, Inhbe, Insyn1, Ip6k1, Irf7, Irf9, Isca2, Itih3, Kat2b, Katnbl1, Kcna2, Khk, Lactb2, Lamp1, Lcat, Ldha, Lgals8,
LOC120102456, LOC302085, Macrod1, Manbal, Manf, Map2k5, Me1, Mgat3, Mgat4b, Mgst1, Mif, Minpp1, Mmp2, Mocs1, Mrpl15, Mrps5, Msmo1, Msrb1, Mtarc2, Mvd, Mvk, Nap1l4, Napa, Ndufb7, Ndufs7,
Nfe2l2, Nit1, Nit2, Nlgn2, Notch2, Npc2, Nptxr, Nr1h3, Nr1h4, Nrep, Nsdhl, Nudt7, Oas1k, Orm1, Osgin1, Pabir1, Pacc1, Pah, Pccb, Pdia4, Pecr, Pet100, Pgap6, Pgrmc1, Phb2,
Pitpnb, Pkig, Pklr, Plg, Plpp3, Pmpca, Pmvk, Popdc2, Ppa1, Ppp1r3c, Prdx1, Prelid1, Prps1, Psma5, Psmb3, Psmc4, Psmd2, Psmd4, Pts, Pttg1ip, Pxmp2, Rarres2, Rbm8a, Retsat, RGD1309362,
Rhot1, Rida, Rnase4, Rnf10, Rpl10a, Rpl12, Rpl32, Rpl6, Rps15, Rraga, Rrp7a, RT1-Da, Scfd1, Scn4a, Scp2, Sdc2, Sdhb, Sec11c, Selenbp1, Serp1, Serpina3c, Serpina3n, Serpind1, Serping1, Serpini2,
Sert1, Slc19a2, Slc22a18, Slc25a20, Slc25a25, Slc25a30, Slc27a2, Slc38a4, Slco2b1, Slpi, Smad5, Sparc, Spon2, Srsf11, Srsf5, Stac3, Stat2, Sult1a1, Sult2a1, Sumo3, Tacr1, Tcp1, Tln2, Tm4sf4, Tmem14c,
Tmem150a, Tmem97, Tmpo, Tollip, Tprg1l, Tsc22d1, Tsku, Tspan31, Tst, Ttn, Tuba1b, Tubb4b, Txnip, Ube2l6, Ugdh, Ugp2, Ugt2b15, Urah, Vdac2, Vkorc1, Vps51, Vrk3, Vtn, Wdr83os, Yrdc
